Silenced gene: KLK13
Species: Homo sapiens
Database: CM4AI KOLF21J CRISPRi Gene Perturbation Atlas, Harmonizome

Up-regulated genes (237):
ABCB11, ABCG8, ADAM33, ADAMTSL5, ADGRG1, AKR1B10, AKR7L, ANKRD30A, APOB, APOL3, ASPA, ASZ1, ATP2B3, ATRN, AWAT2, BACE1, BBS5, BORA, BSX, C11orf91, C17orf100, C1orf146, C2orf78, C8orf90, C9orf152,
CA12, CA6, CAMK2B, CATSPERH, CCDC154, CCDC85A, CCNP, CD300E, CD8B2, CDX4, CEACAM8, CFAP206, CFAP300, CFAP43, CFD, CHML, CIDEA, CIMIP4, CLASRP, CLIP4, COL19A1, COL8A2, COX7A1, CYBB, CYP2D6,
DDX55, DHRS7, DLG3, DMP1, DRP2, EGR3, ELAVL4, ELMOD1, EMC9, EPB42, EPCIP, EVPLL, EXOC3L4, FAM90A12, FBXO48, FCN3, FGFBP1, FHL1, FIBIN, FITM1, FOLR2, GABARAPL2, GARIN6, GDF7, GGCX,
GGN, GH2, GNAI2, GOLGA8H, GPR179, GUCY2D, GXYLT1, H3-4, HECTD2, HIGD1C, HPR, IER3, IFI30, IRX4, ISLR, ISM2, ITK, JAML, KCNRG, KIF13A, KNDC1, LDHC, LENG9, LGI1, LMO2,
LMX1B, LOC114841035, LPA, LPAR5, LPO, LTB, LVRN, LY96, LYPD8, LYRM4, MAB21L2, MAGIX, MBOAT1, MEIG1, MGAM2, MIEN1, MITD1, MLC1, MLEC, MMP20, MORN5, MRC1, MSANTD3, MUC13, MYG1,
NCF1, NDST4, NEK11, NPAS4, NPIPA7, NPIPA9, NPIPB11, NPIPB2, NT5E, NTSR1, NUTM1, NUTM2A, NYX, OASL, ODAPH, OR10AG1, OR13H1, OR14A16, OR2AG1, OR2T8, OR52P1, OR5B2, OR5V1, ORM2, OTP,
OVGP1, PAX7, PCDHB10, PCDHB11, PDE1B, PEA15, PGAM4, PIGZ, PIRT, PLD6, PMP2, POLR2K, POSTN, PRDM7, PRRT4, PSCA, PSMC3, PUSL1, RAD50, RELCH, REM2, RGCC, RHAG, RIPK3, RNF126,
ROBO4, RSAD2, RTL5, RUNX3, SAMD11, SAMD15, SCML4, SCNN1D, SCRT1, SH2D6, SHC4, SLC22A7, SLC25A34, SLC2A2, SLC2A8, SLC37A2, SLC7A14, SLITRK1, SLX1A, SOX18, SPATA9, SPDYC, SPMIP1, SPN, SRL,
STK38L, SYS1, TAS1R1, TBX10, TDO2, TFEC, TIAL1, TIGIT, TLDC2, TM4SF1, TMEM119, TMEM259, TMPRSS7, TNFRSF6B, TREML1, TRIM23, TRIM46, TSPAN4, TTC16, TTC6, UBE2D3, UBE2L5, UBXN10, UGT2B7, UNC5CL,
UNC93A, UPB1, VARS2, WLS, ZBTB16, ZMPSTE24, ZMYND12, ZNF324B, ZNF610, ZNF648, ZNF662, ZNF708
